CPC006 PC3 24H-chr 2797-80.0
Homo sapiens, Enrichr library LINCS L1000 Chem Pert

Set type: genes differentially expressed after treatment with a drug or compound
Resource: https://clue.io/

Up-regulated or higher (170):
ATF1, CTBP1, CEP135, FGA, EDA, GAPVD1, POU5F1P4, C11ORF48, CLN3, UFM1, ARHGEF3, AKR1C2, CLEC11A, MAGEB2, GOLPH3L, IGHM, TGFB2, FOXRED2, ACAN, CAP1, CCDC86, CBLL1, CCDC106, CYP2W1, DYNLT1,
ARID1A, ADH5, DCAF10, DCAF11, SPACA9, ZNF148, GTSE1, DNAH9, ERLIN1, ASAP1, CASKIN2, ATP2B1, ARHGAP28, DPT, ATG9A, AP1S1, TRAP1, OR2B2, VWA7, MNAT1, ZNF512B, ANP32A, HCRT, AZGP1P1, CYP2R1,
DNMT3L, CDHR1, CHMP4A, DDX18, CEP76, CCL25, ALDOB, LOXL1, PTK2B, RFC5, E2F2, KIF2C, ATP1A1, LAP3, CRCP, CHRNA9, BCR, HNRNPH3, ALDH3A1, GALR2, GNAS, CCNG2, ALDH3A2, CAV2, EP300,
ASRGL1, MPIG6B, UBQLN2, C2CD5, HNF4G, CROCC, RRP8, DNAI2, EMC7, PTPRC, WASHC3, CDKN3, COX16, GRID2, UNC93B1, GAS2, JUN, CDH3, RHOA, LILRB3, HIGD1B, AMDHD2, FGF14, ATP6V1E1, EHD1,
APOE, DBH, RBM15B, APMAP, BCL10, TMEM97, ADRA2B, HLF, CENPI, UBE2C, ACAP1, ESR1, DCTD, JPT2, ACTG1, CPA4, KCNJ1, C6orf62, ALDH1L1, AAMDC, EZH1, C5, AP2S1, TRPM3, COL8A2,
GRSF1, CDC14A, CORO1A, HECW1, CTF1, SNCA, BCKDK, CNTN1, CARMIL1, CRTC1, BCL2L14, SMC1A, RRAGA, PKP3, TBXA2R, TRAPPC3, NOP14-AS1, EPOR, PROS1, MAIP1, COL1A1, ATXN10, BAP1, EPN2, TAF1D,
CCL17, ADAM11, ARIH2, HEMK1, ETV2, AK2, CAPZA2, HSD17B11, DICER1, CCHCR1, CEBPD, HIGD2A, CDKN2D, GAPDH, MCM3, PHKB, CTRB2, POLE2, CD40, H4C1

Down-regulated or lower (207):
GPR161 CYP4A11 CDC16 DAXX APC2 KIFBP CPE BTBD7 ANAPC5 FMO5 CENPA CD1B LSR ADGRE3 KCNS1 ACSBG1 GUCY1A2 CTSE ANKRD13C-DT LINC01565 ANKRD27 DUSP3 CNPY2 GTF2A1 CACNB1
AMBN ADH5 AMH CD47 ITGB5 C19orf53 AGGF1 GFI1B CCL8 DLX4 MPP3 FXYD3 BTN3A1 BCL6 ARL1 EXOSC2 CALD1 NFATC4 HAUS7 DNASE2B CRYBB1 RAB31 ANXA3 ZC2HC1C CADM4
PSG6 NRP1 CACNG1 ULK2 ITIH3 LAMA3 PTK2 CES3 COX6A1 COL18A1 HPCA FLAD1 CDC42EP3 ATP8B4 TIMM17B NRAS C2 AHCYL2 CNOT2 BCAR3 NPR1 ACAA2 CMA1 PEX11A DEGS1
PPFIBP2 HFE SACK1E HNRNPL IKBKE ABCE1 STAT5B GABRA5 LDAH CAPN3 ADAM5 PPP2R5B IDH1 PRPF18 NENF INHBE DNAJC9 ANO10 EFHC1 ATP5MJ AGK CETP ARHGAP25 KIR2DS5 GABRP
ASB1 GMIP CLEC5A PPIA HBB CIAPIN1 MACF1 AURKA GIPC1 MAPKAPK2 FUBP1 GPX7 CAPRIN1 DDOST CNOT4 ADGRB3 EFCAB14 OXCT1 PAFAH1B3 COPZ1 CROCCP3 ADGRA2 EED ACTR5 EPS8L2
CHD8 GRN CASK PTPN21 ERAL1 CDKL5 CHST3 HLA-DMA LAMP5 BZW1 JMJD6 GRK3 DCUN1D4 NR4A2 TRAPPC6A COL5A1 RECK DDX27 CD84 WASF3 GTF2H4 GK ATXN7L1 CDC14A CNTLN
CYP2C9 SPAG7 PSME2 ACO2 AMD1 IFT122 MBTPS1 TRIM2 DIMT1 H2AZ2 H2AC6 DFFB LRRC41 GABBR1 C2orf72 DBN1 NRSN2 APPBP2 KIF14 GPLD1 ADAMTS7 FRAT2 COX5B EPHA4 ASB8
KYAT3 APAF1 PRUNE1 FERMT2 COPB2 PRKG1 CD164 COL4A6 ACTA1 ARHGDIB ACTB FOLH1 IMPG1 COCH H2AC4 CHI3L1 CYLD SYNRG DDX3X NRXN2 DSCC1 GHR PHGDH ZDHHC6 CALU
PAFAH1B1 MAPKAPK5 CHRNA4 NR1H2 CD86 CYP1A1 ASTN1
